Organism: Homo sapiens
Source: Harmonizome dataset LINCS L1000 CMAP Chemical Perturbation Consensus Signatures
Set type: small molecule perturbation
Association: gene-small molecule associations by differential expression of gene following small molecule perturbation
Measurement: gene expression by L1000 assay

Increased expression (62):
- USP29 (ubiquitin specific peptidase 29)
- FGFR2 (fibroblast growth factor receptor 2)
- NKRF (NFKB repressing factor)
- SEZ6L2 (seizure related 6 homolog like 2)
- MOB3B (MOB kinase activator 3B)
- AMBRA1 (autophagy and beclin 1 regulator 1)
- CEP72 (centrosomal protein 72)
- NMT2 (N-myristoyltransferase 2)
- DSCR4 (Down syndrome critical region 4)
- MPL (MPL proto-oncogene, thrombopoietin receptor)
- ONECUT1 (one cut homeobox 1)
- MAGEC1 (MAGE family member C1)
- CCR8 (C-C motif chemokine receptor 8)
- PARD6A (par-6 family cell polarity regulator alpha)
- TNN (tenascin N)
- CCR3 (C-C motif chemokine receptor 3)
- SSX1 (SSX family member 1)
- CTAG2 (cancer/testis antigen 2)
- KDELR2 (KDEL endoplasmic reticulum protein retention receptor 2)
- TCP10L (t-complex 10 like)
- SSX7 (SSX family member 7)
- LINC00574 (long independently transcribed non-coding RNA 574)
- RGS3 (regulator of G protein signaling 3)
- DRAP1 (DR1 associated protein 1)
- DRD1 (dopamine receptor D1)
- HMGXB3 (HMG-box containing 3)
- VEGFB (vascular endothelial growth factor B)
- ATP5ME (ATP synthase membrane subunit e)
- HERC3 (HECT and RLD domain containing E3 ubiquitin protein ligase 3)
- STXBP5L (syntaxin binding protein 5L)
- SEC61G (SEC61 translocon subunit gamma)
- DRD2 (dopamine receptor D2)
- KRTAP2-4 (keratin associated protein 2-4)
- GPR6 (G protein-coupled receptor 6)
- AASDHPPT (aminoadipate-semialdehyde dehydrogenase-phosphopantetheinyl transferase)
- PCLO (piccolo presynaptic cytomatrix protein)
- OXCT1 (3-oxoacid CoA-transferase 1)
- SAC3D1 (SAC3 domain containing 1)
- NFATC4 (nuclear factor of activated T cells 4)
- ZNF467 (zinc finger protein 467)
- CISH (cytokine inducible SH2 containing protein)
- CHRNB3 (cholinergic receptor nicotinic beta 3 subunit)
- GRIN2C (glutamate ionotropic receptor NMDA type subunit 2C)
- DAP (death associated protein)
- LINC00652 (long independently transcribed non-coding RNA 652)
- RGS14 (regulator of G protein signaling 14)
- GAGE1 (G antigen 1)
- UROD (uroporphyrinogen decarboxylase)
- PRKACB (protein kinase cAMP-activated catalytic subunit beta)
- ASCL3 (achaete-scute family bHLH transcription factor 3)
- GPRC5D (G protein-coupled receptor class C group 5 member D)
- ITGB1BP1 (integrin subunit beta 1 binding protein 1)
- GYPB (glycophorin B (MNS blood group))
- TRAT1 (T cell receptor associated transmembrane adaptor 1)
- MAP3K11 (mitogen-activated protein kinase kinase kinase 11)
- TAS2R1 (taste 2 receptor member 1)
- CRYGB (crystallin gamma B)
- CEACAM7 (CEA cell adhesion molecule 7)
- PTPN4 (protein tyrosine phosphatase non-receptor type 4)
- CALB1 (calbindin 1)
- OR12D3 (olfactory receptor family 12 subfamily D member 3)
- ORC1 (origin recognition complex subunit 1)

Decreased expression (53):
RUVBL1 TPPP3 RRAD NEK9 AGBL2 SOAT2 ITGB1BP2 ARHGEF6 COLEC12 TTN H3-3B EPS8L1 FXYD1 VDAC2 RPS11 PHB1 DES FAIM DZANK1 RPL39L DNAI4 SORBS1 CCT7 GRAMD4 APOBEC2
RBM34 KLHL41 ZBBX EEF1A1 OPN3 PRDX1 RASL12 PLCE1 TMEM47 TNNI1 NR1H2 ATP2A1 FAM149B1 DIAPH2 CNBP PZP IL17B C14orf132 SYNPO2L DUOX1 SLC15A2 LUC7L3 SDHB ENO1 DNAI2
PLEKHA8P1 CSRP3 XRCC6

Gene list: BRD-K46549154
